Gene list: MCF7 AURORA A INHIBITOR I 1ΜM 24H
Species: Homo sapiens
Database: Enrichr library Sciplex Drug Perturbation Signatures 2025
Set type: genes differentially expressed after treatment with a drug or compound
Resource: https://jaspar.elixir.no/

Up-regulated or higher (500):
ABHD18 ABI2 ACIN1 ACOT9 ACTN1 ADAMTS19 ADNP AFF4 AGAP3 AGPAT3 AGR2 AGTPBP1 AHCYL2 AHNAK ALCAM ANKRD11 ANKRD28 ANP32A ANXA7 AOPEP APP APPBP2 APRT ARF4 ARHGAP10
ARHGAP35 ASAP1 ASAP2 ATAD2B ATP11C ATP1A4 ATP1B1 ATP2A3 ATP5F1D ATP5MF ATXN3 ATXN7 B3GALNT2 BAG3 BAZ2A BBLN BCAS2 BLTP1 BMS1 BRD3 BSG BTBD10 BTBD7 CABLES1 CACNA1D
CALM2 CALU CAMK2D CAND1 CASK CBFA2T3 CBR4 CC2D1A CCT3 CCT5 CD151 CD2AP CD47 CDPF1 CELSR2 CENPK CHCHD2 CHEK2 CHLSN CHST12 CHST15 CLASP1 CLASP2 CLDN3 CLIP1
CLTB CLTC CNNM4 CNOT2 COMMD1 COQ10B COX7A2 COX8A CSDE1 CSNK1A1 CSPP1 CTBP2 CTDSPL2 CTSD CUL7 CYB561 CYCS CYP20A1 DBNDD1 DCTN2 DDX24 DDX56 DGUOK DIDO1 DIP2B
DLG5 DNAJC5 DNM2 DOCK1 DOP1B DRAM1 DTNA DYM EEA1 EEF1A2 EEF1B2 EEF2 EHBP1 EHMT1 EIF3E EIF4EBP2 EIF5 ELOC ELOVL6 ENO1 EP300 EPS8 ERH ERLEC1 ESYT1
ETNK1 EZH2 FAM222B FAR1 FAU FBP1 FBXL17 FBXW11 FGF13 FLNA FNDC10 FOCAD FOXK2 FOXP1 FRS2 FTSJ3 FUS G3BP1 GALNT15 GAPDH GAPVD1 GART GLCCI1 GNAS GNB1
GNB2 GNPDA1 GOLGA3 GOLGA4 GOLPH3 GPD2 GPRC5A GPS2 GREB1L GRHL2 GTF2H3 H3-3B HACD2 HADHA HADHB HDGF HIF1A HMG20A HNRNPA2B1 HNRNPC HNRNPL HNRNPR HSD17B10 HSP90AA1 HSPB1
HSPH1 IARS1 IDI1 IER2 IFT54 IGF1R IGFBP5 IMMP2L INTS3 INTS8 IP6K1 IP6K2 IREB2 IRS1 ITGAV ITGB4 JAK1 JUP KANSL1 KAT7 KCTD20 KDELR1 KDELR2 KDM5A KIAA0232
KIF21A KMT2A KMT2C KNTC1 KPNB1 KRIT1 KRT19 KRT8 KRTAP11-1 LAMTOR1 LARGE1 LATS1 LGALS3 LITAF LOC112694756 LPP LRRFIP1 LTBR MAGI3 MAML3 MAP3K13 MAP4K3 MAPK1 MAST4 MAVS
MB21D2 MBTPS1 MDM2 MECOM MED13L MED29 METTL16 METTL9 MGMT MIDN MISP MLPH MRFAP1 MROH1 MRPL19 MRPL4 MRPL9 MRPS23 MRTO4 MSI2 MTMR6 MYL6 MYO1B MYO5C MYO9A
N4BP1 NBAS NBEA NBPF15 NCKAP1 NCOA1 NCOA3 NCOR1 NDUFAF6 NEK7 NELL2 NEMF NFATC2 NFE2L2 NHERF1 NKAIN1 NKTR NLN NPLOC4 NR2F2 NSD3 NUDCD1 NUDCD3 NUDT5 NXNL2
OAZ1 ORAI2 OSBPL1A OSGIN2 OTUD7B PANK3 PARD3 PARD6B PARP4 PCDH7 PCYT1A PGR PHACTR2 PHC3 PHTF1 PI4KB PIK3R1 PITPNB PITPNC1 PKIB PKM PKN2 PPDPF PPFIA1 PPIG
PPM1D PPP1CB PPP2R2A PPP3CA PPP6R2 PREX1 PRKCSH PRKDC PRLR PRPF40A PRRC2C PSMA7 PSMB5 PSMB6 PSMC3 PSMD12 PSME4 PTBP3 PTPRG PUM2 PURB PUS7 PXDN RAB10 RAB11FIP1
RAB31 RAB33B RAB6A RAD51C RAD54L2 RAP1A RARS2 RB1CC1 RBBP8 RBM14-RBM4 RBM47 RBM8A RBMS1 RC3H2 RDX RERE RET RHPN2 RNF169 RNF185 ROCK1 RPL11 RPL18 RPL23A RPL26
RPL28 RPL30 RPL31 RPL32 RPL37 RPL37A RPL39 RPLP0 RPS11 RPS15A RPS17 RPS20 RPS25 RPS27 RPS27A RPS28 RPS4X RPS5 RPS6KA3 RPS6KB1 RSL1D1 RSL24D1 RTCB RTN3 RUNX1
S100A11 SCAI SCD SDK1 SELENOI SELENOO SEPTIN7 SEPTIN9 SERF2 SETBP1 SF3B2 SF3B4 SFMBT2 SGMS1 SHANK2 SHISA9 SIAH2 SKIC3 SLC25A2 SLC35D1 SLC35F6 SLC38A2 SMAD3 SMARCA4 SMARCC2
SMG1 SMIM14 SNRPB SNX5 SORT1 SP3 SPG11 SPNS1 SPOPL SRP72 SSBP4 ST3GAL2 STARD13 STARD7 STK38 STK4 STMN1 STT3B SULF2 SUN1 SUPT3H SYTL2 TAF6 TAOK3 TASOR2
TBC1D12 TBK1 TCFL5 TDRD3 TENT2 TEX2 TIAM1 TM7SF3 TMBIM6 TMED3 TMED9 TMEM123 TMEM141 TMEM192 TMEM64 TMOD3 TNPO1 TOB1 TOP6BL TPD52 TPM4 TRA2A TRIM27 TRIM37 TRPM7
TRPS1 TSC22D2 TSEN34 TSPAN17 TTC3 TTC39A TTF1 TUBGCP2 UBA52 UBA6 UBB UBE2H UBR4 UBTD1 UBTD2 UGDH ULK4 UQCRQ USP48 VAC14 VAV2 VAV3 VCL VOPP1 VPS26C
VPS45 WDFY3 WDR1 WDR12 WDR45B WNK1 WWC1 XIAP XRCC5 YLPM1 YME1L1 YTHDF3 YWHAZ ZBTB37 ZDHHC17 ZDHHC24 ZFP36L2 ZFYVE16 ZMYM2 ZNF106 ZNF217 ZNF609 ZNF710 ZNRF2 ZZZ3

Down-regulated or lower (496):
ABAT, ABCA2, ABCA5, ABCB9, ABCC5, ABHD12, ABL1, ACACA, ACBD6, ACSL3, ACTN4, ADGRG6, ADGRV1, ADIPOR2, AGPAT5, AK1, AKAP10, AKAP13, ALG8, AMMECR1, ANK3, ANKRD26, ANKRD36, ANKS1B, ANLN,
ANP32B, AP2M1, APBB2, ARB2A, ARFGEF2, ARFGEF3, ARHGAP11B, ARHGDIA, ARHGEF12, ARL6IP5, ARSG, ASH1L, ASPM, ATE1, ATG7, ATIC, ATP2B1, ATP5MC1, ATP6V1G1, ATP9A, ATP9B, ATRX, AUTS2, B4GALT1, BAZ1A,
BCAP31, BCAR3, BCAS3, BCAS4, BCL2L11, BCL9L, BLTP3B, BPTF, BRAF, BRCA1, BRCA2, BRI3BP, BRIP1, BTAF1, BTG1, C2CD3, CA4, CALCR, CBL, CCDC47, CCDC6, CCDC7, CCNF, CCNI, CCSER1,
CD81, CDC42, CDC42BPA, CDK13, CDKAL1, CEMIP2, CENPF, CENPP, CEP63, CFAP44, CHD4, CKAP2, CLDN7, CLOCK, CNOT4, CNOT8, COG5, COL4A5, COL5A1, CPA6, CPNE3, CPT1A, CREBBP, CSRP1, CSTF3,
CTNND2, CTPS2, CTSA, CUEDC1, CUL3, CUX1, DCAF10, DCAF7, DCDC2, DCUN1D4, DDB2, DECR1, DENND1A, DGKH, DNAAF9, DNAJB6, DNMT1, DPP8, DSCAM, DST, DSTYK, DTNB, DYNC1H1, EAPP, EIF2AK2,
EIF3B, ELAPOR1, ELF2, ELOF1, ELP2, EMC3, EMP2, ENOX2, EPB41L5, EPHA4, ERBB4, ERGIC3, ESRP1, EVL, EXOC4, FAF1, FAM120A, FAM193A, FANCA, FANCD2, FARSB, FBXL18, FBXO11, FCHO2, FGF12,
FMN1, FOXRED2, FRK, FRYL, FUCA2, FUT8, G2E3, G3BP2, GABPB1, GALNTL6, GANAB, GATA3, GFOD1, GFRA1, GLE1, GLO1, GNA13, GNGT1, GOLGA2, GPD1L, GPR137C, GPR158, GPR39, GREB1, GSK3B,
GTF2IRD1, GTF3C1, H2BC5, HCFC1, HDAC8, HECTD4, HECW2, HELZ2, HERC1, HERC2, HIPK1, HIVEP3, HMCN1, HMGN1, HNRNPH1, HNRNPUL1, HS3ST3A1, HS3ST5, HS6ST3, HSP90B1, HUWE1, IBTK, IER3, IFI6, IFITM3,
IL10RB, IL13RA1, INSIG1, IQCN, ITFG1, ITGB1, ITGB5, ITGB6, ITPR2, IVD, JAGN1, JMJD1C, JMY, KAT6B, KCNK5, KDM2B, KIF14, KIF16B, KIF23, KMT2E, KTN1, KYNU, LCORL, LDLR, LDLRAD3,
LGALS3BP, LIN52, LMBR1, LRBA, LRIG1, LRMDA, LRP1B, LRRC8A, LUC7L, MACF1, MACROD1, MACROH2A1, MALRD1, MAN1A2, MAP2K4, MAP3K20, MAP3K5, MAP4K5, MAP7, MAPT, MARCHF6, MARF1, MASTL, MBNL1, MBTD1,
MED13, MED14, MELK, MIPOL1, MIS18BP1, MKI67, MLLT10, MLLT3, MMP24OS, MPP7, MREG, MTSS1, MVD, MYO6, NAA15, NAALADL2, NBEAL1, NCAM2, NCAPG2, NDUFS4, NF1, NFAT5, NFIB, NHP2, NHSL1,
NIPBL, NPAS3, NPNT, NR6A1, NRBP1, NRCAM, NRP1, NSD2, NSMCE2, NUP98, NUSAP1, OLA1, PA2G4, PABPC1, PCED1B, PCF11, PCM1, PCNX4, PCSK6, PDE8A, PDIA3, PDLIM5, PDZRN3, PER2, PI4KA,
PIEZO1, PIGL, PIK3CB, PIP4K2A, PLXDC2, PLXNA4, PMEPA1, POLDIP3, POLG2, POM121C, POTEF, PPIB, PPM1B, PPM1E, PPP2R3C, PPP2R5C, PPP4R3A, PRAG1, PRDX1, PRICKLE2, PRKCE, PRKRIP1, PRPF3, PRR11, PRRC2A,
PSD4, PSEN1, PSMA3, PTGES2, PTK2, QKI, RAB1A, RAB28, RAB3GAP2, RABEP1, RAD18, RAD21, RALGAPA1, RALGAPA2, RANBP17, RASGEF1B, RASSF8, RBM15, RBM6, RCC2, RGS17, RGS3, RGS6, RHEB, RHOA,
RNF114, RNF138, RPL27A, RPL29, RPRD2, RPS18, RPS2, RPS21, RPS8, RPTOR, RSF1, RSRC2, RYK, SACK1B, SCAMP2, SCARB2, SCUBE2, SEC24A, SEC61A1, SEMA3C, SENP6, SEPTIN6, SERBP1, SETX, SF3B1,
SGCG, SH3BP5, SKA2, SKIL, SLC12A9, SLC19A2, SLC1A5, SLC24A3, SLC25A43, SLC2A10, SLC35E2B, SLC38A1, SLC44A2, SLC4A7, SLC9A2, SMARCA2, SMC1A, SMURF1, SMYD3, SNRNP200, SNRPD2, SPATS2, SPTLC1, SREBF1, SREBF2,
SRPK2, SSR4, ST3GAL3, STAG2, STAT2, STAU2, STYXL1, SUMO2, SUPT16H, SUPT20H, SYCP2, SYT12, SYTL4, TAF3, TANC2, TANK, TAPBP, TBC1D32, TBC1D9, TCF12, TERF2IP, TESK2, TFF1, THADA, THBS1,
THSD4, TIAM2, TIMM9, TMEM150C, TMEM164, TMEM165, TMEM178B, TMPO, TMPRSS4, TMSB4X, TMX4, TNKS2, TNRC18, TOGARAM1, TOM1L1, TOP2A, TPM3, TPR, TPT1, TPX2, TRAP1, TRIM24, TRIM33, TRIQK, TUBGCP5,
TULP4, TXNRD1, UACA, UBAP2, UBE2E1, UBE3C, UBR2, UBTF, UGGT2, UNK, UQCC1, USP32, USP33, USP6NL, VDAC1, VDAC2, VMP1, VPS13B, VPS13C, VPS13D, VPS51, VPS53, VPS54, VPS72, VTI1A,
WARS1, WASF2, WASHC5, WDHD1, WIPF1, WWC2, WWOX, XBP1, XRCC3, XRN1, YWHAB, ZC3H3, ZCCHC7, ZFHX3, ZNF518A, ZNF638, ZNF708, ZNF718, ZNF804B, ZSWIM5, ZSWIM6
